# Mebendazole_NCI-H460

Organism: Homo sapiens
Source: Harmonizome dataset Tahoe Therapeutics Tahoe 100M Perturbation Atlas
Set type: drug perturbation
Association: gene-drug perturbation associations by differential expression of gene following drug perturbation
Measurement: gene expression by RNA-seq

Mebendazole perturbation in NCI-H460 cell line (Tahoe Therapeutics)

Increased expression (100):
PTMA HSP90AA1 TMSB10 TPT1 EEF2 ACTG1 RPS6 RPLP1 VIM RPL7A FTH1 RPL37A HNRNPA2B1 RPL26 RPL35A NUCKS1 HSP90AB1 RPL19 RPS12 FTL RPS19 RPL23 RPL12 EIF4A1 B2M
RPS8 PRRC2C RPL9 NPM1 MCL1 RPS3 RPS24 RPS4X HSPD1 DNAJC5 RPL31 EIF3A NAP1L1 HNRNPA1 RPS21 GAPDH RPS17 TPM3 DDIT4 TM4SF1 MKI67 EIF1 RPS27A TMSB4X RPS23
RPL11 RPL37 POLR2A RPLP0 RPL36A YBX1 RPL13A POTEF RPLP2 RPL3 HLA-A CTSL PCBP2 SPAG9 RPS14 HSPA8 LMNA ANP32B CXCL1 EZR PABPC1 RPL38 RPL36 RTN4 HSPA9
EIF5B CENPF MATR3 FLNA HNRNPU SET RBM25 CYP1B1 RPL35 EEF1G PRDX1 RPL17-C18orf32 TNIP1 RPL5 ANXA2 PSMA7 RPL8 RPS29 S100A10 RPL4 PKM RPS16 CBX3 RPS13 RPL34

Decreased expression (100):
- PDE4D (phosphodiesterase 4D)
- EFNA5 (ephrin A5)
- PDE10A (phosphodiesterase 10A)
- CD55 (CD55 molecule (Cromer blood group))
- PSD3 (pleckstrin and Sec7 domain containing 3)
- CDH11 (cadherin 11)
- PDE3A (phosphodiesterase 3A)
- PLCB1 (phospholipase C beta 1)
- DST (dystonin)
- HSP90B1 (heat shock protein 90 beta family member 1)
- FN1 (fibronectin 1)
- HSPA5 (heat shock protein family A (Hsp70) member 5)
- MAML3 (mastermind like transcriptional coactivator 3)
- COL5A2 (collagen type V alpha 2 chain)
- SPOCK1 (SPARC (osteonectin), cwcv and kazal like domains proteoglycan 1)
- SMYD3 (SET and MYND domain containing 3)
- NALF1 (NALCN channel auxiliary factor 1)
- GDA (guanine deaminase)
- ADAMTS6 (ADAM metallopeptidase with thrombospondin type 1 motif 6)
- FNDC3B (fibronectin type III domain containing 3B)
- PLEKHA5 (pleckstrin homology domain containing A5)
- SEMA3A (semaphorin 3A)
- COL8A1 (collagen type VIII alpha 1 chain)
- CDH13 (cadherin 13)
- IGFBP3 (insulin like growth factor binding protein 3)
- CANX (calnexin)
- PRKN (parkin RBR E3 ubiquitin protein ligase)
- LIMCH1 (LIM and calponin homology domains 1)
- PCBP3 (poly(rC) binding protein 3)
- NPAS2 (neuronal PAS domain protein 2)
- AGAP1 (ArfGAP with GTPase domain, ankyrin repeat and PH domain 1)
- ZC3HAV1 (zinc finger CCCH-type containing, antiviral 1)
- PM20D1 (peptidase M20 domain containing 1)
- PDE7B (phosphodiesterase 7B)
- CSGALNACT1 (chondroitin sulfate N-acetylgalactosaminyltransferase 1)
- PBX1 (PBX homeobox 1)
- KYNU (kynureninase)
- CTNND2 (catenin delta 2)
- P3H2 (prolyl 3-hydroxylase 2)
- RBMS3 (RNA binding motif single stranded interacting protein 3)
- AUTS2 (activator of transcription and developmental regulator AUTS2)
- RTN1 (reticulon 1)
- IMMP2L (inner mitochondrial membrane peptidase subunit 2)
- NCOA7 (nuclear receptor coactivator 7)
- ADGRD1 (adhesion G protein-coupled receptor D1)
- EPB41L3 (erythrocyte membrane protein band 4.1 like 3)
- COL4A5 (collagen type IV alpha 5 chain)
- PTPRM (protein tyrosine phosphatase receptor type M)
- VCL (vinculin)
- RASSF8 (Ras association domain family member 8)
- NCKAP5 (NCK associated protein 5)
- NHS (NHS actin remodeling regulator)
- MYOF (myoferlin)
- ANTXR1 (ANTXR cell adhesion molecule 1)
- NRCAM (neuronal cell adhesion molecule)
- SLC44A1 (solute carrier family 44 member 1)
- DPP10 (dipeptidyl peptidase like 10)
- ELL2 (elongation factor for RNA polymerase II 2)
- MBD5 (methyl-CpG binding domain protein 5)
- FNDC3A (fibronectin type III domain containing 3A)
- SMAD2 (SMAD family member 2)
- ADGRB3 (adhesion G protein-coupled receptor B3)
- CHL1 (cell adhesion molecule L1 like)
- ASH1L (ASH1 like histone lysine methyltransferase)
- PITPNC1 (phosphatidylinositol transfer protein cytoplasmic 1)
- CACNA2D3 (calcium voltage-gated channel auxiliary subunit alpha2delta 3)
- PDLIM5 (PDZ and LIM domain 5)
- COL4A6 (collagen type IV alpha 6 chain)
- DPYD (dihydropyrimidine dehydrogenase)
- RAD51B (RAD51 paralog B)
- PTPRD (protein tyrosine phosphatase receptor type D)
- DOCK4 (dedicator of cytokinesis 4)
- SLC2A13 (solute carrier family 2 member 13)
- KIAA0825 (KIAA0825)
- BCAS3 (BCAS3 microtubule associated cell migration factor)
- CUX1 (cut like homeobox 1)
- SLC7A11 (solute carrier family 7 member 11)
- MAML2 (mastermind like transcriptional coactivator 2)
- CDC42BPA (CDC42 binding protein kinase alpha)
- PDE1C (phosphodiesterase 1C)
- MDM2 (MDM2 proto-oncogene)
- ASPH (aspartate beta-hydroxylase)
- GLIS3 (GLIS family zinc finger 3)
- IGF1R (insulin like growth factor 1 receptor)
- ANK3 (ankyrin 3)
- SERPINB2 (serpin family B member 2)
- DOCK5 (dedicator of cytokinesis 5)
- SLC7A2 (solute carrier family 7 member 2)
- TMX4 (thioredoxin related transmembrane protein 4)
- NF1 (neurofibromin 1)
- EXOC4 (exocyst complex component 4)
- DNER (delta/notch like EGF repeat containing)
- SCD (stearoyl-CoA desaturase)
- TBC1D19 (TBC1 domain family member 19)
- DGKD (diacylglycerol kinase delta)
- SERPINE2 (serpin family E member 2)
- SNCA (synuclein alpha)
- PRKAA2 (protein kinase AMP-activated catalytic subunit alpha 2)
- TTC28 (tetratricopeptide repeat domain 28)
- ATXN1 (ataxin 1)
